Set: Infection by Yersinia enterocolitica C0238528 mouse GSE2973 sample 127
Species: Mus musculus
Database: Enrichr library Disease Perturbations from GEO
Study: GSE2973
Set type: genes differentially expressed in disease samples or models against controls
Resource: http://www.ncbi.nlm.nih.gov/geo/

Up-regulated or higher (316):
Chka, Metrnl, Nfkb1, Irgm1, Srgn, Igsf6, Ccrl2, Ier3, Mdm2, Pim3, Cd274, Rbms1, Lpin2, Tnfaip3, Egr1, Apoa4, Cln8, 3930401B19Rik, Tgif1, Pnpla3, Jun, Furin, Gbp2b, Kbtbd2, Bhlhe40,
Pmp22, Pira1, Lpl, Maff, Colec12, C9orf72, Basp1, H2ac18, Arf4, Il1rn, Kpna3, Eif4e, Skil, Cytip, Ehd1, Ppp2ca, Tubb6, Il1b, Cln5, Serpine1, Pdpn, Sash1, Dennd5a, Sgms1, Tnfsf9,
Cpeb4, Ifi205, Sbds, Nampt, AI504432, Cxcl11, Prdm1, Srsf5, Gbp7, Il10, Ifi47, Trim25, Cdt1, Col1a2, Mapk6, Oser1, Il17ra, Rcan1, Plek, Hilpda, Ube2f, Jmjd1c, Top1, Arid5a, Rhob,
Fem1b, Ifit3, Itga5, Mndal, Rin2, Ccnl1, Mir155, Gem, Ifi44, S100a9, Rab20, Atf3, Ankrd33b, Krt20, Fbxo11, Acod1, Helz2, Phlda1, Kctd12, Slc23a2, Parp14, Slfn2, Oasl2, Mki67, Oas1a,
Smim3, Il6, Ifi211, Oasl1, Plaur, Zbtb21, Gbp3, E430024C06RIK, Csf1, Mafk, Dusp1, Btg1, Gm3150, Pik3ap1, Ccl12, 1200016E24RIK, Ifit2, Rap1b, Cmpk2, Clic4, Pmaip1, ADSS, Cd180, Daxx, Hsp90aa1,
Atp6v1a, Slamf7, Cxcl2, Tuba1c, Gbp2, C5ar1, S100a8, Dusp16, Gna13, Osgin2, Ell2, Mx1, Ifit1, Nt5c3, Ifrd1, Cflar, Atrip, Ddit4, Tnfaip2, Bach1, Sav1, Jdp2, Anxa7, Tuba1a, Spp1,
Rnd3, Lcp2, Ccn2, Rtn4, Zfp36, Zfp703, Junb, Cited2, Ets2, Cd33, Ccl5, Ccl4, Cxcl10, Clec4e, Hk2, B3gnt2, Ccl9, Ccl3, Coro2a, Spred1, Ccl2, Itpkb, C78513, Cav1, H3f3b,
Tank, Nlrp3, Cd44, Ier2, Nfil3, Fbxw11, Marchf7, Frmd6, Pnp, Traf1, Swap70, Degs1, S100a6, Gm7334, Lif, Slc38a1, Dab2, Rhov, Peli1, Stap1, 1200015M12Rik, Irf1, Cybb, Rab9, Serpinb2,
Ttc39c, Gm13363, Cd86, Ifi202b, Plau, Lilrb4a, Ifnb1, Ccl7, Rraga, Tnf, Ppp1r15a, Sgk1, Pnp2, Nfkbiz, Ifi209, Rabgef1, Sap30, Slc11a2, Cxcl1, Hoxa7, Dnajb4, Mmp12, Sdc4, Slc25a37, Il1a,
Lox, Mmp13, 2310033P09Rik, Etv3, Nfkbib, Klf7, Isg15, Anxa1, Msr1, Rtp4, Errfi1, Cndp2, Timp1, Tnfrsf12a, Mmp14, Gm9706, Zc3h12a, Hal, Cpeb2, Bcl2a1d, Eif6, Zc3h12c, Rel, Tgtp1, Ch25h,
Ier5, Marcksl1, Hcar2, Glipr1, Klf6, Rgs1, Gdf15, Kcna3, Rasa4, Ptpre, Txnrd1, Socs1, Lrrfip2, Vim, Clint1, Pde4b, Zfand5, Hspa5, Plk2, Arl4c, Gadd45b, Eif1, Slc15a3, Ptgs2, Socs3,
Zfp622, Dusp2, Olr1, Casp4, Ifih1, Noct, Slc38a2, A630072M18Rik, Mcl1, Rab12, Ik, Thbs1, Rsad2, Rars1, Ifi203, Rnf19a, Cd83, Pim1, Id2, Map4k3, Plin2, Rbm7, Rnf19b, Sparc, Bcl10,
Map3k8, Nfkbia, Egr2, Clec7a, Lcp1, Mapkapk2, Mx2, Tiparp, GM3601, Ptprc, Itprid2, Malat1, Cdkn1a, Clec4d, Pcna, Bgn

Down-regulated or lower (284):
1700001G17Rik, 2510009E07Rik, Abca1, Abcc3, Acp2, Adgre1, Adnp, Akap8, Akirin1, Ap1b1, Ap2s1, Apobec1, Apoe, Arhgap45, Arhgdia, Arhgef7, Arrb2, Asah1, Atox1, Atp13a2, Atp6ap1, Atp6v0c, AU020206, B230219D22Rik, B2m,
B3gnt8, BC017643, Bcl3, Brk1, C1qa, C1qb, C1qc, C3ar1, Capns1, Casp2, Casp8, Cbfb, Ccdc136, Cd74, Cdc34, Cdk9, Cebpa, Cerk, Cfl1, Cggbp1, Cirbp, Clptm1l, Cpa1, Cpsf1, Csf1r,
Csf2rb2, Cst3, Ctbp1, Ctnnb1, Ctsc, Ctsd, Ctsh, Cxcl16, Cxcr4, Cyba, Dapk1, Dazap2, Dgkz, Dnajc8, Dram1, Ecrg4, Eef1a1, Efhd2, Ei24, Eif4a2, Elane, Elovl1, Emc10, Emp3, Enc1,
Eno1b, Extl3, F13a1, Fau, Fcer1g, Fcrl2, Fkbp6, Fos, Fzd7, Gabarap, Gas5, Gclm, GM11237, Gm12481, Gm16374, GM19558, Gm8225, Gm9905, Gnai2, Golga7, Gpr65, Gpr84, Gpx4, Gsto1, H2-Aa,
H2-Ab1, H2-Eb1, H3f5, Hbp1, Hck, Hexa, Hfe, Hhex, Hmgcl, Hmgcs1, Hmox1, Hnrnpa2b1, Hnrnpl, Hps3, Hvcn1, Icam1, Icosl, Ifnar2, Ifngr1, Ifngr2, Inpp5d, Irf8, Iscu, Itm2c, Ivns1abp,
Kcnn4, Klhdc3, Kxd1, Lamtor1, Laptm5, Ldlrap1, Lgmn, Limd2, Lmo4, LOC630855, Lyl1, Lyz2, Magel2, Mat2b, Mcfd2, Mgat4b, Mif4gd, Mpeg1, Mrpl27, Msrb1, Mt3, Mta2, Psap, Mylip, Myo9b,
Naa60, Nab2, Nadk, Natd1, Ncf1, Ncstn, Ndufa3, Ndufs8, Neat1, Nek9, Nelfa, Nfe2l2, Ninj1, Nop9, Npc1, Npc2, Nrros, Id3, Otulinl, P2rx4, Paip2, Pald1, Pdgfa, Pdgfb, Pea15a,
Pf4, Pfn1, Pgd, Phf23, Pisd, Pisd-ps3, Pitpna, Pkm, Pla2g15, Plekha6, Plxnb2, Pnrc2, Ppia, Ppp1r18, Ppp2r1a, Prkcd, Ptgs1, Ptpn6, Pygo2, Rab14, Rab32, Rabac1, Rack1, Rassf2, Rbx1-ps,
Relb, Rgs2, Rhog, Rhoq, Rmnd5b, Rnf167, Rnf181, Rpl11, Rpl34, Rpl37a, Rpl7a, Rpl8, Rplp1, Rplp2, Rps14, Rps15, Rps2, Rps23, Rps6-ps4, Rsph3b, Rsrp1, S1pr1, Saraf, Sash3, Sdhb,
Sec14l1, Selenop, Sephs2, Sesn1, Sf3b4, Sfn, Sh3bp2, Shisa5, Sirt7, Ski, Slc31a2, Slc48a1, Slc61a1, Slc8b1, Snrnp70, Snrpc, Snx3, Spata13, Spi1, Srsf2, Srsf9, Sting1, Stk38, Sulf2, Syngr2,
Tcl1b3, Tent5c, Tgfbi, Tgfbr1, Tifa, Tmbim1, Tmbim4, Tmem14c, Tmem176a, Tmem176b, Tmem37, Tmsb4x, Tor4a, Trp53inp2, Tsen34, Tspan14, Txnip, Tyrobp, Ube2g1, Ubp1, Ucp2, Unc93b1, Utp3, Vasp, Wtap,
Xcl1, Xylt2, Ypel3, Ywhab, Zdhhc7, Zfp385a, Zfp871, Zmiz2, Zscan26
